# AA-14-SG39_0.1uM

Organism: Homo sapiens
Source: Harmonizome dataset NIBR DRUG-seq U2OS MoA Box Gene Expression Profiles
Set type: drug perturbation
Association: gene-drug perturbation associations by differential expression of gene following drug perturbation
Measurement: gene expression by RNA-seq

Dose=0.1uM, (2R)-2-[(4-phenoxyphenyl)sulfonylamino]-5-(1,1,3-trioxo-1,2-benzothiazol-2-yl)pentanoic acid (Novartis, 22083924)

Increased expression (2):
RHOG, LBHD1

Link: https://pubchem.ncbi.nlm.nih.gov/compound/22083924
